Organism: Homo sapiens
Source: Enrichr library LINCS L1000 Chem Pert
Set type: genes differentially expressed after treatment with a drug or compound
Resource: https://clue.io/

Up-regulated or higher (31):
- ACAT2 (acetyl-CoA acetyltransferase 2)
- ALDOC (aldolase, fructose-bisphosphate C)
- ATF3 (activating transcription factor 3)
- CCNG1 (cyclin G1)
- CDKN1A (cyclin dependent kinase inhibitor 1A)
- CYP51A1 (cytochrome P450 family 51 subfamily A member 1)
- DBI (diazepam binding inhibitor, acyl-CoA binding protein)
- DDB2 (damage specific DNA binding protein 2)
- DUSP14 (dual specificity phosphatase 14)
- EBP (EBP cholestenol delta-isomerase)
- FDFT1 (farnesyl-diphosphate farnesyltransferase 1)
- FHL1 (four and a half LIM domains 1)
- GATA2 (GATA binding protein 2)
- HMGCR (3-hydroxy-3-methylglutaryl-CoA reductase)
- INPP1 (inositol polyphosphate-1-phosphatase)
- INSIG1 (insulin induced gene 1)
- KRT18 (keratin 18)
- LDLR (low density lipoprotein receptor)
- LIPG (lipase G, endothelial type)
- LSS (lanosterol synthase)
- MSMO1 (methylsterol monooxygenase 1)
- NSDHL (NAD(P) dependent 3-beta-hydroxysteroid dehydrogenase NSDHL)
- PHLDA1 (pleckstrin homology like domain family A member 1)
- RPS27L (ribosomal protein S27 like)
- SC5D (sterol-C5-desaturase)
- SCD (stearoyl-CoA desaturase)
- SESN1 (sestrin 1)
- SLC2A6 (solute carrier family 2 member 6)
- TNFRSF10B (TNF receptor superfamily member 10b)
- TRIB3 (tribbles pseudokinase 3)
- ZMAT3 (zinc finger matrin-type 3)

Down-regulated or lower (19):
ENO1, RGS1, TOP2A, CENPU, AKR1C2, TMPO, PFKFB3, ASPM, IGFBP3, BIRC5, MCM3, MYO10, MCM7, BAMBI, HSPA2, IL13RA1, CCNA2, TNC, ATAD2

Gene list: LJP009 A549 24H-serdemetan-10
